SYK druginhibition human GSE43510 sample 2021
Homo sapiens, Enrichr library Gene Perturbations from GEO

Study: GSE43510
Set type: genes differentially expressed after knockdown, knockout, mutation or overexpression of the named gene
Resource: http://www.ncbi.nlm.nih.gov/geo/

Up-regulated or higher (207):
ABAT ABHD3 ADD3 AHR AKNA ALOX5AP AMPD3 ANAPC10 ANKRD36BP2 ANLN ARHGAP19 ARMCX2 ARRDC3 AS3MT ATF5 ATP1B1 ATP2A3 AURKA BBS12 BBS2 BCL3 BPGM C12orf60 C16orf46 C18orf54
C1orf115 C5orf34 CABLES1 CABLES2 CAMK4 CAT CBFA2T3 CBLB CBX4 CCDC112 CD38 CD82 CD86 CDC20 CENPE CEP57L1 CEP70 CEP72 CERK CFAP263 CHDH CIDEC CIT CKAP2 COL9A3
CPOX CTHRC1 CTSB CTSZ CYP2C8 DAPP1 DDB2 DEGS2 DENND6A DEPDC1B DHRS2 DHRS4-AS1 DHTKD1 DMD DPYSL2 DSG2 DTX1 DYNC2I1 EFHC1 EHD1 EHHADH ELOVL7 EPHB1 EPHB6 ERMP1
ETV6 FAM78A FST GADD45A GAS2L3 GCA GDE1 GKAP1 GLCE GRB14 GUCY2C H2AC6 HCK HMMR HMOX1 HPDL HSH2D IDH1 IFFO1 IL10RA IL18 IL32 IQSEC1 KANK2 KCNA3
KCTD21 KIAA0930 KIF3A KIFBP KLF13 KLHL14 KRCC1 LDAF1 LRRC49 LY86 MKNK2 MNS1 MORC3 MRNIP MTA3 MTM1 MTUS2-AS1 MYPOP NCEH1 NEIL3 NEK2 NLRP7 NMNAT1 NMRK1 NQO2
NUDT7 NUF2 OIP5 OLFML2A OR2B6 P2RY10 PCDHB18P PCYOX1 PIK3R3 PJVK PKIA PLEKHA1 PLPP4 PLS1 POLR3GL PPCS PSCA PSRC1 RASSF5 RCBTB1 RCBTB2 RCSD1 RNF166 RNF19B RP2
RPL3L RPS6KA1 SAC3D1 SANBR SAPCD2 SASH3 SDHAF4 SGK3 SGO2 SH2B2 SH2B3 SH3TC1 SHTN1 SIGLEC10 SIMC1 SKA2 SLC16A14 SLC2A6 SLC37A1 SLC43A2 SLC46A3 SLC6A16 SNX24 ST14 STIL
STXBP1 SUSD3 TAF12 TAS2R1 TCFL5 TET1 THEMIS2 TJP2 TMC5 TMT1A TNFSF10 TRAM2 TRIB1 TRIM17 TSC22D3 TSPAN33 TTC8 TUBA1A UNC119B UNC5CL VPREB3 WIPF1 WIPI1 WNT10A ZNF138
ZNF273 ZNF442 ZNF627 ZNF76 ZNF793 ZNF823 ZYG11B

Down-regulated or lower (393):
MYC, GPATCH11, RGS13, LIMA1, DUSP2, SMCR8, EGR3, SLC25A19, PDGFD, LAX1, TLE4, ZFP36, PTGER4, ACP3, TNFSF14, TLR10, TRIP6, BEX4, GLS, IRF7, BACE2, GCLC, HLA-DMB, INPPL1, DHRS9,
CD274, TNFRSF17, RGS1, HIVEP3, SLC7A2, DCAF17, TNFAIP8, ADM, PLEKHA7, KLF9, ENDOD1, TXNIP, PAX9, BCL2, GBP2, NRN1, CMPK2, TEX9, OAS2, FMOD, JAZF1, IER2, PYGO1, TMCC3, TBL1XR1,
PIK3AP1, XAF1, SH2D2A, STT3A, ZFP36L1, TRPM4, NFKBIA, SLCO5A1, QPCT, ST6GAL1, BCAR3, RHEX, AKAP12, NFKBIZ, GYPC, FAM241A, FUT8, MYADM, HECTD2, INPP5F, LAIR1, ANGPTL6, LINC02909, RAI14, GAS2,
MGLL, MNDA, SLC9A7, IFI44L, BEND3, PMCHL2, SLC39A10, EPSTI1, YES1, CPEB4, LRRC32, NFAT5, CD55, GRAMD1B, NEK6, COL8A2, HERPUD1, ZNF583, TFEC, PTPN6, SCN3A, DENND2D, INHBE, NFKBIE, SORT1,
IFI44, AICDA, HEG1, IRAG2, TLE1, SIAH2, SPHK1, IL7, SAMSN1, SHISA3, SPRY2, LRRK1, DOK3, CD180, LONRF3, TGFBR2, FNDC3A, HOMER1, ATP7A, CCNG2, LIN28B, IFIT5, TNFRSF13B, CD36, EGR2,
ZBTB32, RPL7L1, SEC62, LTA, RAB11FIP1, LINC00518, PLEKHG4, ANKRD37, RHOBTB2, L3MBTL3, HLA-DQB1, CD48, SPOCK3, SLCO4A1, EDEM1, NUDT4, PPP1R15A, HSD11B2, LAMP3, PKIG, SRGN, KLHL24, TASL, IL2RB, HLA-DRB1,
IL10, PRF1, PHKG1, EVI2B, RNF183, PPP1R27, TLR1, DRAM1, LINC00515, DNAJC3, KLF2, S1PR1, ICAM1, SETBP1, STOM, LRRK2, GPR183, GUSBP5, BHLHE40, SGK1, GEM, ZNF217, CD53, DYRK2, TOX,
ZNF239, EVI2A, DUSP10, ITPRIP, FERMT2, RALGPS2, BCL2L11, MIR155HG, GBP1, CD226, GVINP1, IFIT1, BSPRY, CD1C, TLCD3A, MCOLN3, KCNE5, ZNF37BP, YPEL5, NFKBID, CNPY3, PRDM1, CXCL16, GFI1, IDO2,
STAMBPL1, CD69, PTPN7, ZNF423, TNF, SNX8, FOXC1, NIPA2, FCRLB, TBC1D7, IL4I1, NFATC1, LITAF, KIR3DL2, FGD6, TP53INP2, NR4A3, ITPR1, SYNGR2, SLC38A1, AMIGO2, CTSC, GPR18, WSB1, MAP3K8,
AIM2, HHEX, IGF2R, PGBD4, EGR1, FCMR, HVCN1, CD72, DHRS3, MYO1E, MAML2, RHOQ, ABCA17P, ZBTB38, TLR4, SLA, TNFRSF21, ADAM28, C1orf220, ZNF608, TNFAIP3, GPR137B, DGKH, DCLK2, KMO,
UVRAG, KBTBD8, HLA-DQA1, ID3, BCL2A1, ZNF470, WDR91, STAT5A, SUPT16H, TEC, SYNGR3, ERCC6L2, SLC2A13, LINC00158, SGPP2, MPEG1, TMEM138, CREBRF, RGS2, TGFBR3, HMCES, CCR7, ZBTB21, ISG15, PLD6,
STAT3, AGO2, LYSMD2, RASGRP3, FABP3, CTTN, FCRLA, SOX11, JUN, UBE2J1, PTCH1, SNX9, SLAMF7, SUSD1, MAFF, HCRTR2, RMDN2, KCNN4, PIM3, TLK1, CDK14, GINM1, RASGRP1, SLC12A8, TIAM1,
DDN, NMRK2, CHST7, MX1, VASH2, BIK, ZC3H12A, MAPKAPK2, SGPP1, PRTG, SAMD9, CACNA1D, WARS1, CD83, EGR4, IFIT3, KLF11, FCRL4, IRF2BPL, GLA, IDO1, NRG4, DUSP5, CIART, NEU1,
EPOP, IRF8, TNFAIP6, BACH2, RIMKLB, CCND2, SH2D3A, TXK, CTTNBP2, MICAL1, IFI16, PLEK, FILIP1L, GRB2, CDV3, SLC38A2, GAN, OASL, RRAGD, TENT5C, KIF9, ABCG1, TBC1D27P, M6PR, TOR4A,
TESK1, UPP1, CCL4, C21orf91, RILPL2, CAV1, PPP1R16B, IFNGR1, GPR34, PHACTR1, LSAMP, HLF, MIDEAS, CD1A, TMEM117, WNT5B, TAF4B, GNG2, JUNB, CRY1, DDX60, ISL2, FJX1, IL6R, DGKI,
NAMPT, MTCL1, CLECL1, BATF3, WDFY1, THBS2, TMEM185B, ABCC4, ZPBP2, CFLAR, TMC8, PDGFA, PTHLH, NR1D2, FCGR2B, SLC38A5, ACSL1, MS4A1
